Organism: Homo sapiens
Source: Enrichr library Proteomics Drug Atlas 2023
Set type: proteins whose abundance changes after treatment with a compound
Resource: https://www.nature.com/articles/s41587-022-01539-0

Up-regulated or higher (149):
HLA-A, ARNT2, COMMD5, MTERF4, ACTB, HMOX1, JUN, ZFP36, F5, GPR179, TNFRSF10B, CA8, SESN2, KDELR1, SLC35B1, TICAM2, HAL, IFRD1, IMMP2L, TMOD2, CKM, MAGEA6, POTEE, COL18A1, TAX1BP1,
YIF1A, ZSWIM9, MCEE, ANKRD39, BLOC1S3, FHIT, TTC39A, FTL, TRPM7, PEX14, NAV2, SRP9, CYP24A1, PCBD2, NEK3, DRC4, MIS12, H1-4, TRIM11, UPP1, ZNF169, FER1L5, SLC44A2, INHBA, AZGP1,
BBS9, MKRN3, TNFRSF10D, NIPSNAP3A, TNFSF9, SLC38A12, FN1, FRMD6, CPN1, ZNF165, IGFBP3, HLA-F, NTSR1, PLIN2, TIPE1, NIPA1, DYNLT3, NPTN, TPBG, ST3GAL1, THBS2, CCDC158, SMC1B, NDUFA11, MAP1LC3B2,
OSMR, CD82, F10, SERINC1, TMEM135, XPR1, COL12A1, PAH, HBA1, H1-5, PCBD1, ABHD17B, EMP3, NDFIP2, F2, CEP85L, SQSTM1, ZNF711, DEDD2, H1-2, TTN, SLFN5, TRIML2, TMBIM6, HTT,
TMUB1, CCN2, COL14A1, NIPA2, H1-0, DDX60, APOB, SEL1L3, TINAGL1, PRG4, KLHL23, MAFF, NR4A2, CHST12, RNASE4, RHBDD2, ETS1, BTBD3, IGFBP5, WDFY2, TCP11L2, ZNF35, EYS, SLC26A6, FAM241B,
ZFAT, LAPTM4A, BRD9, TNNI3, HGFAC, PSMD13, LAMB3, TRAM2, CTDNEP1, KMT2B, THBS1, WDR20, TSPAN3, ATG4A, TNFRSF12A, TIMP3, BACH2, HPX, NCOA4, NFKBIL1, VTN, AFAP1L1, APOE, PLEK

Down-regulated or lower (149):
LIMK2, PEX19, IDI1, TIMM10B, CNPY2, NFYB, TCEAL8, BCLAF3, MMP14, DPYD, TXNDC12, PFDN5, ZC3H6, CCDC32, FAM135A, OBSL1, GHDC, GINS4, RBM4B, ZNRF2, ALDH1A3, COA5, FAM110A, APBB1, DYNLRB1,
ZXDB, HINT2, PAIP2, NDUFAF3, CELSR2, BOD1, ZNRF1, RFLNB, IFI30, CST3, INO80D, RNASEH2C, RCN2, LGALS3, ANP32A, RAD23A, MIEN1, ATG13, PPHLN1, EED, TRMT112, ATXN1L, POMP, OGFOD2, TSLIG1,
NHSL1, ZNRD2, ATOX1, SKP1, LRRC46, ID1, DENND11, UBQLN4, PSMG4, LRRC20, ABLIM2, ZNF696, NUTF2, CCDC112, OSCP1, ABRACL, ZBED2, ASF1B, NUDT14, STK36, GEMIN6, POLR1D, SIKE1, UNC93B1, BFAR,
ELOC, MGRN1, PYGM, PIH1D1, YAP1, HSF1, RTL8C, AP1S2, S100A2, ADAMTS7, RIDA, ABLIM3, RBX1, L3MBTL2, RGPD2, EIF2B4, RPA3, GDF15, PDGFC, SNTB1, ASB8, SLC2A4RG, GM2A, COPZ1, EGR1,
GPC4, ELFN1, CDK2AP1, UBE2G2, XTBD1, TXNDC16, SH2B2, PHF12, RUSC1, HINT1, NR2F2, MED31, MIF, TXNDC17, VPS37C, ZFYVE28, GLO1, NDEL1, GAS6, CIAO2B, GPC1, PLA2G6, WDR25, CTSB, BCAS2,
CHAC2, CUTA, ANP32B, ARAP2, PKHD1, PRAG1, CDPF1, ZNF669, CLTB, ARID5B, GTSF1, S100A11, SELENOF, LGALS1, MLXIPL, DDT, ADGRL1, LSM3, LTBP1, COX6B1, CDCA4, FRMPD1, UBE2L6, SMIM12

Set: AGK2
